CPC006 CL34 6H-blebbistatin-40.0
Homo sapiens, Enrichr library LINCS L1000 Chem Pert

Set type: genes differentially expressed after treatment with a drug or compound
Resource: https://clue.io/

Up-regulated or higher (53):
- BBIP1 (BBSome interacting protein 1)
- APEH (acylaminoacyl-peptide hydrolase)
- KCNJ12 (potassium inwardly rectifying channel subfamily J member 12)
- ZNF638 (zinc finger protein 638)
- KDM4A (lysine demethylase 4A)
- L1CAM (L1 cell adhesion molecule)
- PPP6R1 (protein phosphatase 6 regulatory subunit 1)
- RABGAP1 (RAB GTPase activating protein 1)
- MLNR (motilin receptor)
- MDN1 (midasin AAA ATPase 1)
- TCF20 (transcription factor 20)
- DEFB1 (defensin beta 1)
- IL16 (interleukin 16)
- DPYSL4 (dihydropyrimidinase like 4)
- PRMT2IP (PRMT2 interacting protein)
- MVB12B (multivesicular body subunit 12B)
- LY75 (lymphocyte antigen 75)
- EIF4E (eukaryotic translation initiation factor 4E)
- FBXW10B (F-box and WD repeat domain containing 10B)
- PACC1 (proton activated chloride channel 1)
- PRPF18 (pre-mRNA processing factor 18)
- CCKAR (cholecystokinin A receptor)
- NPR2 (natriuretic peptide receptor 2)
- GSN (gelsolin)
- KNL1 (kinetochore scaffold 1)
- PRY (PTPN13 like Y-linked)
- ALMS1 (ALMS1 centrosome and basal body associated protein)
- ADCY1 (adenylate cyclase 1)
- ADAMTS8 (ADAM metallopeptidase with thrombospondin type 1 motif 8)
- INPP4B (inositol polyphosphate-4-phosphatase type II B)
- ABHD6 (abhydrolase domain containing 6, acylglycerol lipase)
- COX7B (cytochrome c oxidase subunit 7B)
- DR1 (down-regulator of transcription 1)
- AGK (acylglycerol kinase)
- KCNF1 (potassium voltage-gated channel modifier subfamily F member 1)
- HTR3A (5-hydroxytryptamine receptor 3A)
- AJAP1 (adherens junctions associated protein 1)
- TPI1 (triosephosphate isomerase 1)
- PRKG1 (protein kinase cGMP-dependent 1)
- CNOT1 (CCR4-NOT transcription complex subunit 1)
- CRHR2 (corticotropin releasing hormone receptor 2)
- ATXN1 (ataxin 1)
- NOP14-AS1 (NOP14 antisense RNA 1)
- PDE3B (phosphodiesterase 3B)
- KAT7 (lysine acetyltransferase 7)
- FGA (fibrinogen alpha chain)
- MPP3 (MAGUK p55 scaffold protein 3)
- COX7A2 (cytochrome c oxidase subunit 7A2)
- OTOF (otoferlin)
- ADCK2 (aarF domain containing kinase 2)
- KIRREL1 (kirre like nephrin family adhesion molecule 1)
- ITGB2 (integrin subunit beta 2)
- DENR (density regulated re-initiation and release factor)

Down-regulated or lower (97):
- ABCF3 (ATP binding cassette subfamily F member 3)
- ABHD3 (abhydrolase domain containing 3, phospholipase)
- ACACA (acetyl-CoA carboxylase alpha)
- ADAMTS9 (ADAM metallopeptidase with thrombospondin type 1 motif 9)
- ADM (adrenomedullin)
- ADRB2 (adrenoceptor beta 2)
- ARFGEF1 (ARF guanine nucleotide exchange factor 1)
- ARHGAP33 (Rho GTPase activating protein 33)
- ARHGAP35 (Rho GTPase activating protein 35)
- ARL6IP1 (ARL6 interacting reticulophagy regulator 1)
- ARMH3 (armadillo like helical domain containing 3)
- ASIC2 (acid sensing ion channel subunit 2)
- ATG9A (autophagy related 9A)
- ATP6V0E1 (ATPase H+ transporting V0 subunit e1)
- BACE2 (beta-secretase 2)
- BCLAF1 (BCL2 associated transcription factor 1)
- BHLHE40 (basic helix-loop-helix family member e40)
- BRINP3 (BMP/retinoic acid inducible neural specific 3)
- CAPZB (capping actin protein of muscle Z-line subunit beta)
- CASP2 (caspase 2)
- CASP4 (caspase 4)
- CASP5 (caspase 5)
- CASP7 (caspase 7)
- CBX8 (chromobox 8)
- CCDC106 (coiled-coil domain containing 106)
- CCHCR1 (coiled-coil alpha-helical rod protein 1)
- CDC40 (cell division cycle 40)
- CEACAM1 (CEA cell adhesion molecule 1)
- CEP83 (centrosomal protein 83)
- CHRNG (cholinergic receptor nicotinic gamma subunit)
- COASY (Coenzyme A synthase)
- CREB3L1 (cAMP responsive element binding protein 3 like 1)
- CRYZ (crystallin zeta)
- CSTF1 (cleavage stimulation factor subunit 1)
- CTNNA1 (catenin alpha 1)
- CYB561 (cytochrome b561)
- CYLD (CYLD lysine 63 deubiquitinase)
- DDX28 (DEAD-box helicase 28)
- DPT (dermatopontin)
- DSG2 (desmoglein 2)
- DSP (desmoplakin)
- ELK1 (ETS transcription factor ELK1)
- ELK4 (ETS transcription factor ELK4)
- EN1 (engrailed homeobox 1)
- ESRRA (estrogen related receptor alpha)
- EZH1 (enhancer of zeste 1 polycomb repressive complex 2 subunit)
- FASTKD2 (FASTK mitochondrial RNA regulator 2)
- FEZ2 (fasciculation and elongation protein zeta 2)
- FLNA (filamin A)
- FLT1 (fms related receptor tyrosine kinase 1)
- FMO2 (flavin containing dimethylaniline monoxygenase 2)
- FRZB (frizzled related protein)
- FUBP1 (far upstream element binding protein 1)
- GATA4 (GATA binding protein 4)
- GCLC (glutamate-cysteine ligase catalytic subunit)
- GGNBP2 (gametogenetin binding protein 2)
- HADHB (hydroxyacyl-CoA dehydrogenase trifunctional multienzyme complex subunit beta)
- HARS1 (histidyl-tRNA synthetase 1)
- HFE (homeostatic iron regulator)
- HLF (HLF transcription factor, PAR bZIP family member)
- HLTF (helicase like transcription factor)
- HMGCR (3-hydroxy-3-methylglutaryl-CoA reductase)
- INPP1 (inositol polyphosphate-1-phosphatase)
- ITCH (itchy E3 ubiquitin protein ligase)
- JADE2 (jade family PHD finger 2)
- KLF3-AS1 (KLF3 antisense RNA 1)
- KLHL21 (kelch like family member 21)
- LIN7A (lin-7 cell polarity scaffold A)
- LINC00588 (long independently transcribed non-coding RNA 588)
- LSR (lipolysis stimulated lipoprotein receptor)
- MAPKAPK5 (MAPK activated protein kinase 5)
- MIF (macrophage migration inhibitory factor)
- MISP (mitotic spindle positioning)
- MLLT11 (MLLT11 transcription factor 7 cofactor)
- MNAT1 (MNAT1 component of CDK activating kinase)
- NALF2 (NALCN channel auxiliary factor 2)
- NFE2L2 (NFE2 like bZIP transcription factor 2)
- NTRK2 (neurotrophic receptor tyrosine kinase 2)
- NUP93 (nucleoporin 93)
- OXSR1 (oxidative stress responsive kinase 1)
- PCBD1 (pterin-4 alpha-carbinolamine dehydratase 1)
- PGRMC1 (progesterone receptor membrane component 1)
- PIN1 (peptidylprolyl cis/trans isomerase, NIMA-interacting 1)
- PLA2G4A (phospholipase A2 group IVA)
- PLK1 (polo like kinase 1)
- PLXNA1 (plexin A1)
- PPP4C (protein phosphatase 4 catalytic subunit)
- PSME2 (proteasome activator subunit 2)
- RBM15B (RNA binding motif protein 15B)
- RBM6 (RNA binding motif protein 6)
- TNFRSF21 (TNF receptor superfamily member 21)
- TPD52L2 (TPD52 like 2)
- TXNL4B (thioredoxin like 4B)
- UBE3C (ubiquitin protein ligase E3C)
- ZNF586 (zinc finger protein 586)
- ZNF821 (zinc finger protein 821)
- ZNF83 (zinc finger protein 83)
